# NLK knockdown 96h MCF7

Organism: Homo sapiens
Source: Enrichr library L1000 Kinase and GPCR Perturbations
Set type: genes differentially expressed after knockdown, knockout, mutation or overexpression of the named gene
Resource: https://clue.io/

Up-regulated or higher (300):
ABCC9 ABRAXAS2 ACVR2B ADAM5 ADGRG3 ADRA1A AFF2 AFG2B AGFG1 AKAP13 AKAP5 ALPP ALX3 AMHR2 AMOT ANKMY1 ASAH1 ASIC4 ASTE1 ATOH1 ATP1B4 ATXN7L1 B3GALT1 BCL9 BIN3-IT1
BMP1 BTN2A3P BTRC BZW2 CAPN10 CARD14 CATSPERZ CCDC70 CCL23 CCNK CDX4 CEBPZ CHML CHRNA4 CHST4 CLDN17 CLTCL1 CMA1 COX6A2 COX7C CRTC1 CRYBG2 CXCR2 CYLC1 CYRIB
CYTH4 DCAF13 DGCR11 DHX34 DIAPH1 DNAAF5 DOCK5 DOK2 DOP1A DPH5 DRP2 ECEL1 EFCAB11 EFNA2 EHMT2 EIF2S2 ELF2 ELL ELP4 ENDOU EPB41L5 EPHA1 ERICH1 ESS2 FBXW10B
FGF16 FKBPL FOXD3 FRAT2 FZD8 GCNT4 GEMIN8 GGNBP2 GIPR GK2 GPR107 GPR135 GPSM3 GRPR GTPBP1 GUCA1A GUCY1B2 H2BC10 H2BC11 H2BC15 HCRT HES2 HEXIM1 HIC2 HOXA2
HOXD12 HS2ST1 HTR7P1 HUWE1 IKZF2 IL5RA INPP5A INSL6 IRGC IZUMO4 KAT2A KDM6B KIAA0087 KIAA1654 KIR2DL1 KIR2DS2 KIR3DL1 KIR3DL3 KIR3DS1 KIR3DX1 KISS1 KLK13 KLRC4 KLRD1 KLRF1
KRT36 KRTAP5-9 L3MBTL1 LBX1 LCOR LDAF1 LGALS13 LGALS14 LILRP2 LINC00588 LLPH LOC100129648 LOC100131532 LOC100131825 LOC100507284 LTB4R2 LTC4S MAGEC3 MEF2D MIF MIP MKRN7P MORF4L1 MRTFA MTERF4
MTRF1L MUSK MYCBP NAA60 NCAM1 NCR1 NEK11 NFATC4 NGDN NOL10 NOS1 NPC1L1 NPPC NPY4R NR5A1 NRAP NTSR2 NUDT3 OCM2 OPRD1 OR1A2 OR7A17 OR7C1 OVOL2 PADI3
PCDHA3 PCDHGA8 PDCD2 PDPK1 PDZD7 PER2 PFDN6 PIK3CG PIN1P1 PLA2G2F PLA2G6 PLEKHG3 PLPP1 POU3F3 POU3F4 PPP2R2B PRAMEF12 PRDM10 PRDM5 PRDM9 PREX2 PRKAA1 PRKCG PRMT2IP PRRG1
PTCH1 PTPN4 QKI RAB1A RAN RAPGEF3 RAX RBM19 RBM34 REL RHEB RNF122 RNF8 RPAIN RPL12 RPL24 RPL36AL RPS14 RPS6 RPS7 RS1 SAA3P SBF1 SBNO1 SCAF8
SH2D3A SH3GL1 SIGLEC8 SIRT7 SLC25A5 SLC25A6 SLC2A4 SLC35A1 SLC35A2 SLC39A2 SLC6A2 SMCP SNAPC4 SNX6 SP3P SPEF1 SPTBN5 SRCAP ST7L SURF1 TAS2R4 TBX1 TBX21 TET3 TEX13A
TEX13B TEX15 TEX28 TEX41 TIAL1 TNFRSF4 TNP2 TPT1 TRAF4 TRD TRMT44 TSKS TSPAN2 TSPY1 TTC13 TTC21B TTC38 TULP1 UPK2 URB1 USP2 USP22 USP29 USP53 VTN
VWA8 WNT6 YY1 ZBTB11 ZC4H2 ZFR ZNF134 ZNF14 ZNF224 ZNF235 ZNF280A ZNF324 ZNF335 ZNF419 ZNF440 ZNF460 ZNF507 ZNF613 ZNF614 ZNF701 ZNF8 ZNF821 ZNF839 ZPR1P1 ZXDB

Down-regulated or lower (300):
MT4, NCAPH2, GPR45, FOXI1, RDH8, CNIH3, TTC39A, MORC1, ZNF81, CEND1, ANKS1B, MTNAP1, SARDH, CHRNB3, S100A5, GK3, RBM15B, FOXP3, PBOV1, NUDT7, CERNA1, RGS6, CNGB3, NCKAP1, AMELX,
POU6F1, POLL, DNASE2B, KCNA10, LILRA3, NAGA, OR2J2, CD40LG, C5AR2, SLC1A7, HCFC1, HEXA-AS1, TBX4, SUGP1, CCR4, LOC100130331, OR1F1, HLCS, MAPK8IP1, KIAA0408, CLDN14, IFNA16, OR1E1, FGF22, GCM2,
KNL1, TBR1, XIST, ERC1, LRRC37BP1, NEU2, ZNF471, ITFG2, TCL6, HABP4, CHAT, BTC, OR7E87P, RPL17, USP5, FAM224A, LOC51145, CAMK1D, DRD4, H2AP, ZNF286A, MATN1, SIM1, ZNF41, OR3A1,
FOXE1, SEC23A, WDR76, TBX5, TLK1, PPEF2, CXCR3, SLC5A12, RGR, GRK2, GABPA, AOC4P, ID2B, GRAP, CACNA1I, TRADD, INCENP, BMERB1, TMPRSS15, ANGEL1, CPLX2, MGC13053, USH2A, LPAL2, ABHD2,
CCDC82, PRMT8, BORCS8, SCNN1D, HLA-DOA, JAK3, PPARD, ROM1, ONECUT1, TSPAN9, CAMKK2, THAP3, MUL1, RTEL1, CAMK2B, IER3, BPNT1, CDK13, MRPS2, NUP88, PIWIL1, EVC, RPL3, LMAN1L, RPS16,
TERF2IP, IL9R, NPTXR, CRABP2, IL27RA, B4GALT7, KXD1, TAS2R7, DLGAP2, TMEM209, CATR1, GP1BA, PTTG2, PHF24, ITGB1, BRD7P3, KLHL1, TK2, DELEC1, DIAPH3, OR7C2, RXFP3, FTL, TNNI3K, GABRG2,
LOC730227, ADCY10, IQSEC2, ZNF208, IFNA10, SLC22A7, RUNX2, FAM66D, PSEN2, PRSS23, GDNF, UBE2D4, RNF31, H4C13, IBTK, KCNIP2, NRSN2, MFN2, ARHGEF4, TPI1, GRM8, KIF2C, TUBGCP2, OTUD7B, BRSK2,
IL36R, GPATCH4, BPHL, BORCS6, NPHP1, ITGB3, CHST8, GSTCD, CHAF1B, MAST1, GTF3C3, SNX29P2, C22orf31, PMCHL1, TMEM131L, GABRR1, PAPPA2, KCNV2, AP5S1, NYX, SAMD14, TRPM3, GNAT1, IL17A, ASIC2,
GP5, PPARA, SLC2A11, SLAMF8, KANSL3, CADM4, FKBP15, GNGT1, CTSD, PURG, B3GAT3, MAGEB4, EPM2A, BRME1, NTN3, LOC400084, KANK1, AKIRIN2-AS1, ARMC7, SMIM2, BRF1, PTPRJ, AP4M1, EHMT1, CRX,
LRFN3, RFPL1S, HAP1, FAM182B, FKBP8, EDN3, DMC1, SOX30, CEMP1, ZNF80, UBE3A, F11, STEEP1, TRIP11, MCF2L2, FABP2, REEP2, DDR1-DT, PCDHGB5, CIITA, CRYGC, ACKR5, RPL34, VAC14, ZKSCAN5,
STX2, PROP1, GP6, PAX4, FKRP, RASGRF1, ECE1, MPPED1, ZFP2, VSTM4, OGFR, KCNK7, TRBC2, ADRB3, SLC4A7, HCN4, MVB12B, KCNH6, CEP41, VAMP4, SYDE1, MACROH2A1, SCN4A, SACK1E, SSX7,
ADGRV1, MCM3AP, EMX1, DCAF7, DCLK2, STMN3, FRK, CGREF1, BTNL2, KCNC2, CFAP70, SSTR2, MTMR8, HS3ST3B1, INSRR, KLK15, IVD, CMPK1, WNT16, CHRNA6, ZNF484, STX17, MROH9, TAS2R8, CMKLR1
